Gene list: CPC015 MCF7 6H-pantoprazole-10.0
Species: Homo sapiens
Database: Enrichr library LINCS L1000 Chem Pert
Set type: genes differentially expressed after treatment with a drug or compound
Resource: https://clue.io/

Up-regulated or higher (10):
- ZSCAN18 (zinc finger and SCAN domain containing 18)
- NR2E3 (nuclear receptor subfamily 2 group E member 3)
- COPS8 (COP9 signalosome subunit 8)
- CCKBR (cholecystokinin B receptor)
- HUS1 (HUS1 checkpoint clamp component)
- SLC26A1 (solute carrier family 26 member 1)
- OPRM1 (opioid receptor mu 1)
- PVR (PVR cell adhesion molecule)
- JMJD6 (jumonji domain containing 6, arginine demethylase and lysine hydroxylase)
- CTSL (cathepsin L)

Down-regulated or lower (8):
BMP2K, ACTL8, DDX60, ASAP3, AGXT, GYG2, CEP85, DDX19A
